Organism: Homo sapiens
Source: Harmonizome dataset LINCS L1000 CMAP CRISPR Knockout Consensus Signatures
Set type: gene perturbation
Association: gene-gene associations by differential expression of gene A following perturbation of gene B
Measurement: gene expression by L1000 assay

Increased expression (249):
H2AC6, SIRT3, ADM, CXCL14, MNAT1, ZIC1, NUSAP1, TXNDC9, XIC, CA12, ADI1, S100A7, TUBB2A, PCNA, PI3, ECI2, ITM2C, H1-2, CPVL, RCAN1, PPBP, PSMB9, H2BC5, ALDH5A1, SLC1A1,
COG2, JCHAIN, IFITM1, CHN2, BBOX1, PRR7, AQP3, IGFBP2, TNFAIP6, H2BC12, RXYLT1, PDZK1IP1, TSPAN12, POLE2, STEAP1, POT1, GJA1, RPP40, SULT1C2, ABCC4, NUDT4, ITGB3BP, LYPD1, CXCL8, HEY1,
NUP37, LY96, CEMIP, SRGN, TMEM100, ADA, SORD, ORC4, CKS2, RPIA, S100A9, RBM34, RPS5, SET, NDUFB5, DDX11, TFRC, CA2, PTPRZ1, ASNS, KRT6A, HSDL2, COMMD3, ARG1, BPGM,
PLGRKT, MBOAT2, RGS10, MYO1C, ABHD4, HSPA2, TYMS, VANGL1, TFDP2, NXT2, DLEU1, EEF1E1, XPO7, APOBEC3G, SELENOP, METTL8, LIPT1, H2AC25, TSNAX, PDCD10, UBE2E1, CDK14, FABP5, CA8, DRC9,
CRIPT, SPRR1B, LYRM4, NVL, FCGBP, DIPK1A, PRKCQ, SERPINB4, ESR1, BIRC5, BTN3A2, TNNT1, PCK1, PMP2, TPM4, SEL1L3, FERMT1, DLGAP5, ASH2L, LRRC17, B3GNT2, EXTL2, MRPS16, PSMD10, RAB38,
DNAJC9, EMX2, HDDC2, ALG6, PTTG1, HMGB2, SLC1A3, KYNU, POPDC3, HBD, SLC47A1, BTN3A3, SLC44A4, XK, IFITM3, H1-10, CD59, SIRT5, SDHAF3, HMGN4, IL15, RMND1, TPM2, MRPS10, SERPINB8,
BPHL, NOC3L, FOXG1, SLC15A2, GMFB, EVI2A, PPP1R15A, SERPINB2, TBL1XR1, NIP7, PAK1IP1, SLC26A2, COMMD8, DUS4L, FZD1, FEZ2, RBM38, SMYD2, CST7, CENPF, GCH1, SNCAIP, AMZ2, PIP5K1B, NLGN4X,
PLK1, IFI35, ASTN2, LOC730101, TRAF5, SPRR2B, VNN1, MCM6, CCT4, ODC1, TMEM38B, COPS4, LSM1, MMD, FGGY, FST, NQO1, PPP3CB, CDKN3, MTX2, CROT, UQCRC1, NRN1, CHMP5, PNO1,
DOK5, MRPL35, TDP2, WT1, MAT2B, COL3A1, ROBO1, SRR, CAV2, PTPRCAP, LIMA1, CGRRF1, KLRK1, PCLAF, POP5, CASP8, RASGRP1, IVNS1ABP, PEX2, GPR37, MTARC2, CXCL3, COL1A2, CCN3, RACGAP1,
UGCG, FAM162A, CASP10, CNBP, METAP2, HLA-B, AKR1C3, GPATCH2, EGLN3, TTC1, PLS1, FASTKD1, COA1, CXCL1, ELP4, MSH2, RHOC, BCAS3, CD58, GET3, TBX2, LGALSL, ACADM, VRK1

Decreased expression (249):
RPS4Y1, CHP1, GNAS, APOD, SFRP1, TGM2, A2M, IKZF1, CES1, APLP2, ALDH1A1, GPX3, AGR2, IRS2, COL15A1, AREG, GSN, KRT19, PEG3, TENT5A, HLA-DQA1, FGG, KRT7, CYP4B1, PLXND1,
ADH1B, ADGRF5, CCL19, ISLR, CFD, COL14A1, MGLL, MYH11, THBS4, GABRP, TBL1X, NFKBIE, TSPYL5, TPSAB1, DPT, TMX4, ARHGEF40, ACKR1, KDM5D, PIK3R1, SERPINA1, MSLN, ACSL1, PPL, ASPN,
PROM1, PER2, FILIP1L, MMP2, EIF5A, GLA, C3, TLE4, PCP4, SIDT2, ARID4B, ZMIZ1, HYOU1, TESC, MTUS1, ELF5, NXN, MEF2C, MGP, TIMP3, CCL21, IGF1, FXYD6, XYLT1, MYO5C,
NFIB, EIF1AY, RNF130, SFTPC, LOC283683, RASA4, TCIM, RBPMS, MAGED1, TACSTD2, SORBS2, HGD, DPYSL2, INSR, CCDC92, GPRC5A, PTGIS, AZGP1, MFAP4, FN1, SYNE1, LTBP2, HSPG2, AHR, HGSNAT,
SLIT2, VWF, DNAJC3, SCPEP1, SEC24D, FGA, MLXIP, LDOC1, FXYD1, MXRA5, SRPX, DHRS2, SAMHD1, CD14, GPX2, NFATC3, CD93, KDR, KRT8, SMARCC2, EFNA1, SPINT1, TMEM70, STT3A, SRPRA,
ABHD2, ELN, LRRFIP1, NIT1, FAM114A1, PAX5, VCAN, PRRC2C, PGRMC2, RBPJ, STK25, PLSCR3, KANK2, UBE4A, SPINT2, COL5A2, PPP2R1B, ABCC3, SLC43A3, PMM2, TGFBI, FDX1, SERPINF1, MICAL2, IRS1,
NID1, SORBS1, CPQ, TPPP3, FKBP2, GABRE, TSC22D2, RTN1, SMAD7, LMO3, SPINK1, CLDN5, JMJD1C, IL6ST, LAMA2, PLPP2, MARCO, CTNNAL1, DDX3Y, SIK3, SOX11, TNFRSF10B, SDHAP1, CHD4, SHB,
AKAP13, GABARAPL1, SLC19A2, TOX3, CDH5, NSDHL, CXCR4, PDXDC1, BRD4, C4BPA, SLC27A3, ST18, PRSS8, EPCAM, RTN3, ZEB2, BPIFA1, SCRIB, NCOA3, ANKRD11, PRELP, SEC62, USP13, HSD17B2, NFAT5,
PLD3, RCAN2, USP7, FKBP5, ITPR1, TST, NKX2-1, ELAPOR1, PFDN2, TACC2, MAST2, ZMYM2, MTMR11, FGL1, ELF1, ST14, MCOLN1, SYNM, MAP1B, PAFAH1B1, CSRP1, F5, FAM50A, CHRDL1, RAPGEF5,
CD163, BCAP31, GASK1B, ATP6V0D1, ADCY9, CD302, OGN, ASGR2, TBX3, LIMCH1, ELAC2, ANO1, MAN2B2, COQ8A, PCGF3, PAK3, MGRN1, PPP1R13B, SVIL, SRC, ALB, AOC3, TUBA1A, NCOA2

Gene set: TNNC2
troponin C type 2 (fast). Troponin (Tn), a key protein complex in the regulation of striated muscle contraction, is composed of 3 subunits. The Tn-I subunit inhibits actomyosin ATPase, the Tn-T subunit binds tropomyosin and Tn-C, while the Tn-C subunit binds calcium and overcomes the inhibitory action of the troponin complex on actin filaments. The protein encoded by this gene is the Tn-C subunit. [provided by RefSeq, Jul 2008] (NCBI Entrez Gene Database, 7125)
Link: https://ncbi.nlm.nih.gov/gene/7125
